# Carprofen

Organism: Homo sapiens
Source: Harmonizome dataset DeepCoverMOA Drug Mechanisms of Action
Set type: drug perturbation
Association: gene-small molecule associations by differential expression of gene following small molecule perturbation
Measurement: protein expression by mass spectrometry

Propanoic acid in which one of the methylene hydrogens is substituted by a 6-chloro-9H-carbazol-2-yl group. A non-steroidal anti-inflammatory drug, it is no longer used in human medicine but is still used for treatment of arthritis in elderly dogs. (Chemical Entities of Biological Interest Ontology, CHEBI_364453)

High expression (99):
- POF1B (POF1B actin binding protein)
- TEN1 (TEN1 subunit of CST complex)
- BAHCC1 (BAH domain and coiled-coil containing 1)
- COL7A1 (collagen type VII alpha 1 chain)
- TRIM29 (tripartite motif containing 29)
- KMT2B (lysine methyltransferase 2B)
- NPHP3 (nephrocystin 3)
- ANK2 (ankyrin 2)
- PAFAH1B2 (platelet activating factor acetylhydrolase 1b catalytic subunit 2)
- CCDC110 (coiled-coil domain containing 110)
- KALRN (kalirin RhoGEF kinase)
- TATDN2 (TatD DNase domain containing 2)
- SLC25A46 (solute carrier family 25 member 46)
- DCHS1 (dachsous cadherin-related 1)
- PFKFB1 (6-phosphofructo-2-kinase/fructose-2,6-biphosphatase 1)
- GREB1 (growth regulating estrogen receptor binding 1)
- VIM (vimentin)
- NR1D2 (nuclear receptor subfamily 1 group D member 2)
- FCHO1 (FCH and mu domain containing endocytic adaptor 1)
- SYN2 (synapsin II)
- LMO4 (LIM domain only 4)
- CLCN6 (Cl-/H+ antiporter 6)
- ZNF341 (zinc finger protein 341)
- CHST3 (carbohydrate sulfotransferase 3)
- SMTN (smoothelin)
- MYRF (myelin regulatory factor)
- SGSH (N-sulfoglucosamine sulfohydrolase)
- ARID5B (AT-rich interaction domain 5B)
- IFI30 (IFI30 lysosomal thiol reductase)
- FYN (FYN proto-oncogene, Src family tyrosine kinase)
- TTLL4 (tubulin tyrosine ligase like 4)
- RAB11FIP4 (RAB11 family interacting protein 4)
- STK40 (serine/threonine kinase 40)
- TOR1AIP2 (torsin 1A interacting protein 2)
- FAM110C (family with sequence similarity 110 member C)
- MAP3K1 (mitogen-activated protein kinase kinase kinase 1)
- COMMD9 (COMM domain containing 9)
- DYRK2 (dual specificity tyrosine phosphorylation regulated kinase 2)
- OSER1 (oxidative stress responsive serine rich 1)
- BACH2 (BACH transcriptional regulator 2)
- SF1 (splicing factor 1)
- RGS12 (regulator of G protein signaling 12)
- KIF21B (kinesin family member 21B)
- PEX26 (peroxisomal biogenesis factor 26)
- PCBD2 (pterin-4 alpha-carbinolamine dehydratase 2)
- TTN (titin)
- SH3RF2 (SH3 domain containing ring finger 2)
- PCBD1 (pterin-4 alpha-carbinolamine dehydratase 1)
- PLEKHB2 (pleckstrin homology domain containing B2)
- HERC3 (HECT and RLD domain containing E3 ubiquitin protein ligase 3)
- RCAN1 (regulator of calcineurin 1)
- INVS (inversin)
- PCDHGA10 (protocadherin gamma subfamily A, 10)
- SPEG (striated muscle enriched protein kinase)
- ERCC6 (ERCC excision repair 6, chromatin remodeling factor)
- TIGD5 (tigger transposable element derived 5)
- CFAP410 (cilia and flagella associated protein 410)
- XIRP2 (xin actin binding repeat containing 2)
- PLA2G4B (phospholipase A2 group IVB)
- ZBED8L (ZBED8 like)
- CHRD (chordin)
- ENKD1 (enkurin domain containing 1)
- SOX12 (SRY-box transcription factor 12)
- ZNF669 (zinc finger protein 669)
- SUSD1 (sushi domain containing 1)
- DST (dystonin)
- PAG1 (phosphoprotein membrane anchor with glycosphingolipid microdomains 1)
- COL1A1 (collagen type I alpha 1 chain)
- SIAH2 (siah E3 ubiquitin protein ligase 2)
- ZNF600 (zinc finger protein 600)
- SNX19 (sorting nexin 19)
- ZNF100 (zinc finger protein 100)
- ADAM22 (ADAM metallopeptidase domain 22)
- SLC25A26 (solute carrier family 25 member 26)
- PTPDC1 (protein tyrosine phosphatase domain containing 1)
- TRIB3 (tribbles pseudokinase 3)
- GMCL2 (germ cell-less 2, spermatogenesis associated)
- SLC43A2 (solute carrier family 43 member 2)
- TMEM64 (transmembrane protein 64)
- SYNPO (synaptopodin)
- C1orf226 (chromosome 1 open reading frame 226)
- MAST3 (microtubule associated serine/threonine kinase 3)
- ENC1 (ectodermal-neural cortex 1)
- GLRX5 (glutaredoxin 5)
- SLC6A8 (solute carrier family 6 member 8)
- DYNC2I1 (dynein 2 intermediate chain 1)
- RETREG1 (reticulophagy regulator 1)
- ARSD (arylsulfatase D)
- ZNF320 (zinc finger protein 320)
- CYTH3 (cytohesin 3)
- ENDOV (endonuclease V)
- SATB1 (SATB homeobox 1)
- PRDM4 (PR/SET domain 4)
- CASKIN1 (CASK interacting protein 1)
- CROCC2 (ciliary rootlet coiled-coil, rootletin family member 2)
- ABHD15 (abhydrolase domain containing 15)
- C11orf98 (chromosome 11 open reading frame 98)
- DTD2 (D-aminoacyl-tRNA deacylase 2)
- HNRNPC (heterogeneous nuclear ribonucleoprotein C)

Low expression (100):
- DNAJB5 (DnaJ heat shock protein family (Hsp40) member B5)
- ZG16B (zymogen granule protein 16B)
- ZNF566 (zinc finger protein 566)
- KCNAB2 (potassium voltage-gated channel subfamily A regulatory beta subunit 2)
- NEB (nebulin)
- FGFBP1 (fibroblast growth factor binding protein 1)
- ZBED2 (zinc finger BED-type containing 2)
- ZNF483 (zinc finger protein 483)
- PTK6 (protein tyrosine kinase 6)
- B3GNT3 (UDP-GlcNAc:betaGal beta-1,3-N-acetylglucosaminyltransferase 3)
- MED29 (mediator complex subunit 29)
- SH3BP5 (SH3 domain binding protein 5)
- GLMP (glycosylated lysosomal membrane protein)
- TSPYL4 (TSPY like 4)
- SLC27A3 (solute carrier family 27 member 3)
- ANKRD13D (ankyrin repeat domain 13D)
- MYNN (myoneurin)
- RMDN2 (regulator of microtubule dynamics 2)
- CMC4 (C-X9-C motif containing 4)
- TMSB10 (thymosin beta 10)
- APLF (aprataxin and PNKP like factor)
- FGFR1OP2 (FGFR1 oncogene partner 2)
- GUCD1 (guanylyl cyclase domain containing 1)
- POLR2J (RNA polymerase II subunit J)
- SUCO (SUN domain containing ossification factor)
- UROS (uroporphyrinogen III synthase)
- DAP (death associated protein)
- LMLN (leishmanolysin like peptidase)
- BTBD7 (BTB domain containing 7)
- PDE7A (phosphodiesterase 7A)
- MFSD8 (major facilitator superfamily domain containing 8)
- ANKLE1 (ankyrin repeat and LEM domain containing 1)
- E2F8 (E2F transcription factor 8)
- BAIAP2 (BAR/IMD domain containing adaptor protein 2)
- VMA21 (vacuolar ATPase assembly factor VMA21)
- VWA5A (von Willebrand factor A domain containing 5A)
- BICRA (BRD4 interacting chromatin remodeling complex associated protein)
- ARL15 (ARF like GTPase 15)
- VAV1 (vav guanine nucleotide exchange factor 1)
- RNF135 (ring finger protein 135)
- TRIAP1 (TP53 regulated inhibitor of apoptosis 1)
- RAB36 (RAB36, member RAS oncogene family)
- WDR90 (WD repeat domain 90)
- ABHD3 (abhydrolase domain containing 3, phospholipase)
- KPTN (kaptin, actin binding protein)
- HAPLN3 (hyaluronan and proteoglycan link protein 3)
- ZNF136 (zinc finger protein 136)
- PDIK1L (PDLIM1 interacting kinase 1 like)
- IFIT3 (interferon induced protein with tetratricopeptide repeats 3)
- TUB (TUB bipartite transcription factor)
- SNCA (synuclein alpha)
- MLXIPL (MLX interacting protein like)
- ARG2 (arginase 2)
- ZNF823 (zinc finger protein 823)
- GMCL1 (germ cell-less 1, spermatogenesis associated)
- ABAT (4-aminobutyrate aminotransferase)
- PITX2 (paired like homeodomain 2)
- F13A1 (coagulation factor XIII A chain)
- PFKFB4 (6-phosphofructo-2-kinase/fructose-2,6-biphosphatase 4)
- FANCC (FA complementation group C)
- HSPG2 (heparan sulfate proteoglycan 2)
- APOBEC3G (apolipoprotein B mRNA editing enzyme catalytic subunit 3G)
- SFI1 (SFI1 centrin binding protein)
- FAM89A (family with sequence similarity 89 member A)
- ZNF142 (zinc finger protein 142)
- NLGN2 (neuroligin 2)
- SIRT3 (sirtuin 3)
- ZCCHC14 (zinc finger CCHC-type containing 14)
- CYB5A (cytochrome b5 type A)
- IFI35 (interferon induced protein 35)
- BAZ2B (bromodomain adjacent to zinc finger domain 2B)
- TCTN1 (tectonic family member 1)
- CBR1 (carbonyl reductase 1)
- ARHGEF40 (Rho guanine nucleotide exchange factor 40)
- NME4 (NME/NM23 nucleoside diphosphate kinase 4)
- ZNF296 (zinc finger protein 296)
- SGCE (sarcoglycan epsilon)
- HMBOX1 (homeobox containing 1)
- CHDH (choline dehydrogenase)
- MT-ND4 (mitochondrially encoded NADH dehydrogenase 4)
- EIF4EBP2 (eukaryotic translation initiation factor 4E binding protein 2)
- MAN2C1 (mannosidase alpha class 2C member 1)
- MCFD2 (multiple coagulation factor deficiency 2, ER cargo receptor complex subunit)
- BTBD3 (BTB domain containing 3)
- SERGEF (secretion regulating guanine nucleotide exchange factor)
- ACOX3 (acyl-CoA oxidase 3, pristanoyl)
- WIPI1 (WD repeat domain, phosphoinositide interacting 1)
- ZNF576 (zinc finger protein 576)
- MRPL50 (mitochondrial ribosomal protein L50)
- KCTD2 (potassium channel tetramerization domain containing 2)
- IL13RA1 (interleukin 13 receptor subunit alpha 1)
- PTGES (prostaglandin E synthase)
- FHIT (fragile histidine triad diadenosine triphosphatase)
- NEBL (nebulette)
- C19orf25 (chromosome 19 open reading frame 25)
- TDG (thymine DNA glycosylase)
- DENND5A (DENN domain containing 5A)
- ARRDC1 (arrestin domain containing 1)
- SLC35A3 (solute carrier family 35 member A3)
- LAMA3 (laminin subunit alpha 3)

Link: https://pubchem.ncbi.nlm.nih.gov/compound/2581
